GSE115542 5 V 1 DIGOXIN HUMAN (part 1 of 2)
Homo sapiens, Enrichr library RummaGEO DrugPerturbations 2025

Study: GSE115542
Set type: genes differentially expressed after treatment with a drug or compound
Resource: https://rummageo.com/

Up-regulated or higher (1349):
MTO1, RNF13, RBM39, CNOT3, HCN2, CREBRF, TMEM47, MAPK8IP1, ASB6, NF1, RRP8, EOGT, FOXM1, MGARP, STK11, PIH1D1, TERF2IP, KIAA1671, CKS2, ZC3H13, PXDC1, SHISAL1, FAM8A1, THOC6, IQGAP3,
MZT1, TFE3, TMED10, DYNC1LI2, MRPS34, DDX39B, BUB1B, GUCA1B, FOXP4, ACER3, INO80, GLYR1, ENTHD1, CRKL, IQCE, AP2A2, PAIP2, INTS6, SKP1, SRSF2, SKA2, ATG2B, DUSP8, C11orf58, KMT2C,
HACD2, IRF2BPL, TOMM20, LMO4, DYRK4, TSPYL2, MBD4, TRIR, COX7B, TIMP2, CEP43, VGF, ATP6AP1, RANBP6, APLP2, RHEB, RPL39, BCL7C, UBE2B, SELENOO, IP6K1, UQCR11, NPC1L1, WDFY3, MEF2A,
WWC3, SETD7, FOXK2, PMEPA1, ENKD1, DYRK1A, ASXL2, ADGB, PPTC7, PCNP, PRCC, ANAPC1, NCOR2, RPL38, PHKG1, RABGEF1, ATXN1L, EEF1A2, FAM168B, AKAP10, RFLNB, TEF, MRPS10, ERVK3-1, MAP7D1,
INAFM2, C1orf210, PKP4, MNT, DEF8, FEV, CACUL1, RPLP0, DENND5A, ADM5, SLC39A9, PFDN4, DLGAP3, MAP2K3, ATPAF1, TLX1, CALM3, RPS7, POMT1, AUP1, MCFD2, UBR2, DR1, SOCS4, SYNGR1,
DAD1, LSM12, TBCEL, HRAS, ZBTB2, ZMPSTE24, GNA11, TUBA3E, PSMB3, SRD5A2, PRDX4, RPS6KA4, OCIAD1, SNRPC, SMG1, ARMH4, GNL1, MOSPD2, MARK3, MRPL48, NME5, YPEL5, TAF7L, PURA, WDR62,
FANCE, CKAP2L, MAN2A2, SUMO1, CD63, U2AF2, PLPPR2, LMO3, PLK1, UAP1L1, PAQR9, RASSF1, BAK1, SEC14L2, ATL2, GDE1, LSM7, WDR26, NDUFA13, FAF2, OSBPL6, CACTIN, MARK4, RPS5, JOSD1,
RPS19BP1, DCUN1D4, UBE2S, PDZK1IP1, CTNND2, KLF16, NPR2, SETD2, YTHDC1, SCFD1, AZIN1, KLF6, AKAP8, PTPRH, KPNA4, SNX2, SLC22A17, UBL3, DEDD2, BLOC1S6, PSMD7, EMC9, GFRA3, CTDSPL2, TMX2,
POLR2K, H2BC4, PSRC1, HAUS2, LRRC37B, ARPC5L, RAB5IF, ANKRD11, ZNF335, MTCH1, RPS9, GOLT1B, CALM2, CHUK, MTX3, PEG3, TMUB1, OSTC, CALR, DLGAP5, RPS17, CERS1, UBE3C, SLC6A4, MFSD8,
ZNF71, DOLPP1, SKIL, TAOK1, RSBN1L, MED13, CACNA1C, RBM5, SUPT7L, RUFY1, RPL27, PTTG1, UCP3, IARS1, PDE6G, GABARAPL1, CEP95, INO80D, TACC1, TNNC2, LTAP1, ZNF850, CLASRP, RNF152, RC3H1,
CBL, SLC25A26, RNF149, TMEM131, MTHFD1L, SNTB2, SON, TSC22D1, ATP5IF1, SHC2, TAGLN2, UBP1, ANLN, RPL22, MTMR9, ZNF764, FOXO6, BAZ1B, GUCY1A2, PCMT1, APPBP2, DNAJB1, LYSMD3, THUMPD2, COA6,
VCPKMT, PPM1G, PCF11, LMAN2L, GET3, USP7, ITGAE, EMC8, NOP56, YY1AP1, SLC30A1, ARC, PPP1R37, PPP3CA, TMA7, EIF5AL1, EXT2, DDX42, CNTRL, RPS27A, KIF20B, SLC4A5, ADCY8, GOLT1A, CCNA2,
CLASP2, BNIP3L, OGA, PHPT1, LAG3, S100A9, UBAP1, TM2D1, SPACDR, FGF23, C1orf198, CCDC88B, KNL1, RAB6B, USP8, FAM149A, RPL37A, ZC3H11A, LCORL, ING5, KIF5B, ZNF776, RAB3GAP1, RUNDC3A, SCAF4,
DHRS7B, SLC7A9, LIN52, LPGAT1, DNAJB2, SLC3A2, GTF3A, KDM2A, YTHDF3, FUT5, GOLPH3, RNF138, RIOK3, PDPK1, WEE1, LONP1, NDUFC1, SLC9D1, GPR158, KMT2B, MIB2, MSL2, DAAM1, GPATCH8, ZNF569,
ZNF638, KBTBD2, HACD3, NKX6-2, CCL24, TMEM50B, ZCCHC14, SOS1, TRIM37, RPLP1, CHERP, CLU, DECR2, KLC4, LAPTM4A, ATP1B3, PRELID1, RPS6KA3, KLF10, H2AX, UBA52, ABCF3, DRICH1, REPS1, CYP4A22,
PEAK1, PER1, TMEM184B, MEF2D, NEUROD2, SMG7, H2AZ1, TNRC18, NUDT17, KDSR, AFF4, POMT2, MKNK2, ALKBH1, ZCCHC8, PPP2CA, KLF13, CHD1, PSMA7, MAFG, MINDY2, XPO1, DNAH2, DUSP16, CCNI,
ERH, SREK1, TMEM245, CLIC4, SUMO2, ZNF394, REV1, ZFTRAF1, MARK2, DNASE2, USP39, FNTA, NFAT5, DDX39A, IRAK1, CMC2, UHMK1, NCAPG, PLA2G12B, HIF1A, ATP13A3, FAU, PROSER2, RBM33, SMPD4,
TAF4, KDM6A, WDR45B, MLLT1, DTNA, LGR4, USP15, USP48, GPX3, PER2, SDF4, KLHL15, C2orf66, NOL9, NBAS, ZC3H14, NTN5, TMEM259, SMG5, CDPF1, LSM1, UNCX, PMS2, EIF5, HBP1,
HRK, HTR7, UBQLN1, MTRF1L, ELL, IKBIP, MYSM1, SCLT1, SMG8, WDR83OS, ADAP1, CEP20, RAB10, QRICH1, CBARP, IMMP1L, CNBP, KAT2B, CDCA2, INPP5E, MRPS5, SGTB, SHTN1, SLITRK5, SF3B6,
ARL6IP1, WAC, CELSR1, SLC25A42, TAF1, RAB12, ARRDC4, PDIK1L, PPEF2, NCOA1, BAG1, ATP6V0B, ATP5MK, STK40, HSPA1B, ONECUT2, DEPDC1, ODF2, PNPLA1, G2E3, SCRT1, PRRT4, IWS1, GPATCH1, SQSTM1,
SPPL3, HRH4, PPP6R1, ETV5, RNF157, SERINC3, RPS21, LTBP1, IP6K2, RYBP, SFPQ, YARS1, TAF7, ALG14, RPS13, EFCAB14, RSL1D1, FOXK1, FAF1, H1-10, TRPM7, RIC8B, TIMP3, DNAL1, PDHX,
EIF1B, IGFBP4, HMGB2, MTMR14, COX6A1, PTPRD, SLC10A3, NUF2, INTU, MAP3K3, PLK4, ATXN1, FBXL12, SLC26A11, ITPRID2, RGL2, PLEKHA5, FAM169A, MALT1, NDUFA11, VAMP7, FUNDC2, PLA2G4C, DCAF15, ACAA1,
NUP58, LARP6, SCAF8, CLPTM1, SLC15A5, MAL2, NXF1, PHC3, ATXN2, SAMD4A, LYPD1, RTN3, POLR2L, PHF8, EEA1, CNOT7, PLEKHA3, PPT2, MXD1, CDR2L, AP3D1, TMEM38B, RMND5A, SERPINE3, GPR160,
BICRA, CNOT1, NUP50, BHLHE41, INSR, OTUD5, HSPH1, ZYX, HNRNPH1, ARL17B, ZNF331, FAM13B, TSPAN7, ANKRD40, AEN, KPNA5, HSBP1, EGR1, GAS2L3, TMEM126A, ADGRB2, ATE1, NOP2, PAF1, PTBP1,
NGRN, PRKD2, DAZAP2, PALLD, RSRC2, ANKRD13C, AMH, LZTS3, TAF2, PDRG1, OSBPL10, PIP5K1A, HINFP, HSD11B1L, SESN2, RIMKLB, MAST2, CTNNAL1, RBM25, H2AC25, REEP3, STX16, MDM4, OOEP, SDF2,
FBRS, GTF2A2, EMC7, POLG2, RPS29, PRR11, MECP2, BDP1, UBE3A, MAPK1, SETD1A, ATXN2L, RB1CC1, MAP3K2, NID1, COX4I1, MARS1, NDUFA2, RANGAP1, CPLX2, PPP1R14B, ANXA2, XRN1, FBLL1, MAPK9,
ANP32B, ATP6V0C, SGSM2, ARHGAP39, HECA, DDX41, TMEM222, SPRED2, CLIP2, XKR6, ZNF410, AP1S2, MAP2K2, COL7A1, PPP1R15B, BRD2, SHOC2, CRY2, FEZ2, GRB7, HOMER2, SHISA5, LAMB4, CD164, MTSS2,
ZNF143, RASA2, PYURF, RNF114, FAM193A, PHLDA2, GRK2, SRRT, PXDN, YTHDF1, CRTC3, COPS9, NPTN, NECTIN4, DACT3, NEK4, RNF44, CFP, GKAP1, FBXO36, ITM2B, LARP1B, CBFA2T3, HERPUD1, CCDC157,
ZNF121, PFDN2, BOD1, BAIAP2, SH3GLB1, CUL3, PHIP, TMEM183A, UBALD2, ATG12, DDR2, PTPRJ, BTG3, SMCR8, MYO9A, AGFG1, RBM26, SLC30A5, TXNIP, DTYMK, PPIB, ATP6V1B2, SEC24A, FNBP4, COXFA4,
KCND1, SENP6, R3HDM1, SARNP, TENT4A, UVRAG, TOLLIP, PSMD5, FURIN, SERF2, KIF11, RAB14, CREB5, STX19, KLKB1, GPN2, RBM22, HNRNPH3, ATAD5, CCM2, STRN3, RPS15, RNASE3, PAXBP1, B4GALT3,
H2AC12, SEMA6B, RNF11, TTLL6, MAP1LC3B, MRFAP1, SFSWAP, SLF2, KIF18A, PPP4R3A, NDUFS8, TTK, AURKA, HELZ, GDI1, MOGAT3, LTA, ARID4B, PEA15, DENND4A, TRIAP1, MVP, UCN2, CDKN1B, USP36,
MAP3K4, JUN, NEMP1, SRSF10, ZNF207, HLF, GNAQ, FBXO34, STOX2, GFER, SNRPD2, CPLX1, UBXN7, PPP2R2D, KMT5A, HSPA4, RBAK-RBAKDN, CEP170B, SRSF6, STXBP5, AXIN1, NSD3, SH3GL1, RNF40, TPT1,
MICU2, FAM171A2, TMEM59, GPX8, CPQ, OVGP1, DGUOK, NPIPB13, STMN3, MMP24, TLE5, CLBA1, SYNJ1, BCL11B, SAR1B, GSG1L, EIF2AK2, EIF3G, PARPBP, KIF1C, SREBF2, KCNB1, TRIP11, TNXB, ZNF875,
COLEC11, KHDC4, MED13L, PSMD3, NR1D2, TXNDC16, UBE2J1, SURF4, PGAM5, AHRR, ZNF304, HDAC5, CAB39, ZBTB44, VEZF1, RPL12, MAZ, RELA, TCP11L2, BIRC5, ERP29, BTBD1, DSCAM, RNF10, GNB2,
AJM1, PHLPP2, ADGRL1, TXNL4A, NTMT1, COX16, TTC17, MZT2A, BRSK1, MYOG, DIAPH1, YWHAH, EPB41L4B, NDUFAF2, DOHH, BRD4, BCL3, ZGLP1, CD200R1, RPS19, ARIH1, ARFGEF1, SNRPB, MSL1, PRKAB1,
CTDSP2, TOGARAM1, OAZ1, SLC6A6, RPLP2, OCIAD2, PCGF6, ATF3, PPP4R3B, RUMY2, SNRPG, DGKD, CRY1, NDUFB7, ZNF844, SPIRE2, VDAC2, FAM186B, CHMP5, MIER3, ALDOC, SNX30, GARS1, PLEKHM2, BAD,
RBM42, FBXL20, CREBBP, SGTA, PRKAR2A, GABARAPL2, CDHR4, PRKRIP1, UQCR10, COPRS, RPS12, KDM5C, TTLL11, TMEM132E, NCAPH2, ZNF547, DPF3, ZBTB7A, NPIPB6, CHPT1, CDK11A, SCAF1, DMWD, PAFAH1B1, MRPL51,
NR4A1, EHBP1L1, NAA25, GTPBP1, ZC3H18, ZBTB4, DMTF1, HSPB1, ATP6V1H, SUPT5H, BRWD1, PTCD3, HJURP, GGCX, C12orf75, UPP2, LUC7L3, WDR33, FBXO33, CHIC2, DBF4, CX3CL1, HEXB, PNISR, COL11A2,
MXRA7, IKZF5, CEBPG, EAPP, SNX25, KDELR2, EPN1, TRAM1, CERS4, KCMF1, DCTN3, CENPX, BCOR, GGA2, THRA, ADCY9, COPS3, PCNT, CDKN3, FNIP1, RFX1, BTN3A3, IFI30, AHCTF1, UBXN6,
RCOR3, KDELR1, TRIM8, CRTC2, TRAPPC8, JMJD6, ZNF420, LARS2, GABARAP, FOXD1, FOXS1, POLE3, FOXO3, PFDN5, ETV1, GATAD2B, OST4, IQGAP1, TTC7B, GTF2H1, KMT2D, SORCS1, NUDT16L1, CYGB, ASH1L,
PPP2R3C, MZT2B, ZNF148, ALKBH3, EIF1, PHF12, ATF5, NEURL1B, IER2, CHMP2A, NPIPA2, TMBIM6, ETF1, FTL, WDR43, PPP2R2C, BNIP1, SNX3, AKAP8L, SNTA1, CSPP1, ZNF649, FKBP8, ATP5ME, RHBDD3,
NDUFB11, SRFBP1, MEMO1, VAPA, YWHAE, LRP6, BAZ2A, ARHGEF4, SMC4, UBE2L5, GPAT3, BICDL1, TMEM178B, CENPU, NKTR, ECSIT, ZFR, PARP2, OR6C6, SIK3, KMT5B, NKIRAS1, PDXP, HELZ2, LHFPL3,
BRAF, SCAMP3, STRN4, HSPA1A, NICOL1, NPIPA9, RUNDC3B, MEX3D, DNAJC8, TLK2, MLXIP, SEC11C, PSMD8, BIRC6, DAPP1, FBXL3, CEP295NL, NDUFAF5, ILKAP, CARS1, KANSL1, DNAJB14, PPP6R3, CNNM2, SIVA1,
TRMU, TSPAN31, UBR5, BOD1L1, MATCAP2, HCFC2, MLF2, NDUFS7, GSK3A, GADD45GIP1, CDK2AP2, ZNF567, ZKSCAN4, RAPGEF1, NUS1, PHKG2, DDIT3, TNFRSF12A, C2CD2L, RHOB, EP300, TIMM44, BLTP3B, STIM1, MRPL40,
TRIT1, DUSP3, GPR137C, SP2, UBL5, KHSRP, MRPL4, AKIRIN1, DLG5, H1-0, KIF23, KHDC1L, USP32, NIPBL, GLS2, TIMM50, NME2, DCAF4L1, KMT2A, CCDC47, RBBP6, CDCA8, TET3, ZNF529, TMEM11,
TACC3, ZNF592, DUSP12, UBN2, BACE1, COMMD3-BMI1, ATG4D, SMCHD1, CFAP53, TAFA5, JTB, GLRX5, ZNF134, SREK1IP1, RASL10B, TRMT112, RFK, MAFF, B3GNT4, CTSK, TMEM87B, PPP3R1, ATP5F1E, CPLX3, TIAM2,
ABHD17A, NTAN1, RPS6KA5, BBC3, TLE2, LOC112694756, GALNT8, NR1D1, MYCN, ATP11B, UBL4A, SLMAP, BPTF, BUD31, TMEM87A, PPP2R5D, POLR2G, ZNF721, NR3C2, MASTL, SMNDC1, HINT1, LSM3, GABPB1, CCNB1,
BRD1, ADGRV1, SLC38A2, MORF4L2, CACNG2, CDKN2AIP, UTP18, AKT1S1, KIF18B, FGF7, DCAF10, H2AC6, CGGBP1, SNX6, ELOB, RAB1B, SH2D3C, ARID1A, ARHGAP23, PIGS, UNC119B, KRT10, JMY, QSOX2, FLOT2,
HSD17B4, KIAA2013, CYLD, NDC80, MPC1, SF1, ZBTB11, RPS16, UBE2A, MCAM, VHL, ARFGEF2, ACADVL, KAT6A, KLC3, AMFR, CSNK1G2, TXNL1, SLC71A1, ATP5MJ, NCKAP1, HCFC1R1, ARHGAP19, RHOQ, CDC27,
CSNK1D, PCNX1, YY1, UHRF2, USP24, C1orf35, CFAP251, AGO4, PPP1R9B, TAPT1, MOK, RARA, SRP68, TBC1D22B, UBE2L3, SNAPC2, DAND5, SF3A1, TMED7-TICAM2, JPH3, R3HDM4, FBXW5, CIART, FBXL5, ROCK2,
COX6C, AEBP1, ZIM3, NMT1, NPIPB3, DRAP1, PIK3C2A, LRP3, ADAM15, PMM1, LMNB2, TNKS2, ZNF461, MRPS6, RNASE1, TSC1, PHF1, AK6, LTBP3, NUFIP2, CAND2, DCP1A, MIDEAS, DMPK, MYL6,
MRPL33, NDUFAB1, GPX1, ZNF316, RUMY4, UBE2C, MAP1LC3A, CDC42EP1, MYBL2, ATP5MG, PIGY, PRKCA, MYT1, ANKLE1, EIF2AK3, STMN4, PSPC1, SGO2, CDC25A, LYPD3, UBFD1, ARHGAP32, SNAP25, FAM133B, RNF145,
RPL41, PHLPP1, CSMD2, TNRC6C, RRM2B, MPHOSPH9, PURB, PAN3, ZC3H7B, FAM53C, GDPD3, ATP5F1B, PRNP, PNPLA2, PPFIA3, SCYL2, UBE2D2, TXNL4B, RIPOR1, CCNB1IP1, ITM2C, CMTM4, RIMS2, WASF2, XPO4,
SPNS2, AGPAT2, RB1, CFAP20, TXNDC5, GTSE1, VTA1, AP1G1, DPP8, SGCE, JUND, DNAJC21, TOMM6, CYCS, C12orf57, PPM1D, PDXK, BIN1, CKS1B, RBM15, GPR75-ASB3, KLHL24, PRPF38B, EMC1

Down-regulated or lower (1830):
TELO2, CANT1, FREM1, SF3B2, POLR3H, CHTF18, OBSCN, CALM1, MYO18A, NTRK2, SNX17, ARAP1, KLHL27, PCDHA4, SCRT2, ACTC1, MAPDA, CMTR1, NAGA, TUSC3, MRPS30, MFAP2, BTF3L4, EP400, NUP155,
TP53BP2, NDUFV1, LFNG, AKAP11, PRMT2, EBF1, MGST3, DKC1, DNMT3B, MPPED2, CCT2, DCLK1, NCSTN, PFAS, NECTIN1, NUDT12, PHLDA1, ADAMTS4, PSMD4, NDUFV3, ABCD2, STK25, L1CAM, ERMARD, MYO1B,
SMARCB1, LRBA, WIZ, RAN, CTPS2, MAPT, LURAP1L, JUP, LRRC3, RAB5B, LRRC41, TES, FLNC, HNRNPR, FKTN, ABCF2, IFT80, ARPC4-TTLL3, DISP3, GART, LMBR1, ABCA3, CTNNA1, FNDC5, ZNF629,
THNSL1, MBTPS2, TBC1D24, ZFPM2, SEMA3C, PHACTR4, RELN, GTF2H5, PRCD, FAM216A, USP5, CUL9, SCG3, CCND2, DTD2, UBQLN2, KCTD3, TP53I3, RPS6KL1, GANAB, SEMA4G, MCM4, ZNF385B, ERAL1, EEF2K,
LRIG1, CD200, ATRAID, CCDC137, ATP2C1, IGSF9B, QSOX1, MTR, SYT1, LRRCC1, AIF1L, IDH3G, PLEKHA1, SGK1, ADA2, EEF1G, EDF1, ATP6V0E2, PNRC2, PYGL, FYCO1, PCGF3, CDHR1, NUCKS1, TCF7L1,
ZNF526, CAND1, SINHCAF, TBC1D7, STARD13, FANCF, ZNF660, SPIN4, PGRMC2, MAP2K6, COPG2, PPIA, TPM4, INTS11, TMED4, PLPP6, IGSF11, RECQL5, MAVS, WDR18, TMEM250, PNMA2, LHX8, SLC4A8, PEG10,
UBE2Z, MED11, C21orf58, IGDCC3, DHFR2, NFIA, ITSN1, LGALS3BP, TMCC3, SNN, ARF3, TBCD, CILK1, KCTD15, CNTLN, EIF4G2, NR1H2, EPHB2, EOMES, BPNT1, BHLHE22, FBN3, GNB3, SPOCK1, MRPL45,
CSDE1, CYFIP1, MEIS3, FRMPD2, HTR1A, EIF4A2, SYNCRIP, UHRF1, CSNK2B, UBE2L6, SAFB, RADIL, RACK1, LRRTM2, NLN, URM1, ANKRD46, DSCC1, CEP170, CUEDC2, CBLN2, SMIM14, VDAC3, AFF1, PELI1,
FAM234A, MGAT5B, DNAJC18, PWP2, DNM1, NCAM1, METAP1, MLLT3, MPV17L, CELF2, LOC102724560, IDH1, GBA2, CSRNP3, GEMIN5, SUPT16H, KDM1A, PGM2, APP, AURKAIP1, NIPSNAP3B, ANP32A, ADCY1, APPL1, WDR47,
ZSWIM8, EPRS1, SRMS, TPP2, ZNF670, EPHA2, PARP1, TTYH3, CERCAM, ARTN, MARCKSL1, TMEM14B, ZNF347, VEZT, BCO1, ZDHHC4, KLHDC8A, TMEM43, RPL19, PLCL2, PLCH2, C1orf216, RPL6, RBBP7, UBE2E3
